# FOXJ1

Organism: Homo sapiens
Source: CM4AI KOLF21J CRISPRi Gene Perturbation Atlas, Harmonizome

Up-regulated genes (233):
A3GALT2 ABCB11 ACOT4 ACSL6 ACVRL1 ALDH1L2 APOL1 ARMC12 ART1 ASB15 ATP4B ATP6V0A1 AVP B4GALNT2 BEX5 BKGD BOLA2 BTF3L4 BTNL8 C11orf96 C3orf38 C5AR2 C9orf50 CA3 CARD16
CCDC116 CCDC63 CCN5 CCNDBP1 CCNI2 CD80 CDC25C CEP120 CERS5 CFAP206 CFD CH25H CHIT1 CHRNA2 CHRND CHST7 CIROZ CLDN14 CLDN34 CLEC12B CLEC2A COL13A1 COXFA4L2 COXFA4L3 CRYGA
CSAG1 CTF1 CYP2R1 CYS1 DBX2 DDR2 DEFB131B DGKH DLG1 DLGAP1 DNAH8 DRD5 DUSP2 DUSP8 ENTREP2 FAM228A FETUB FNDC9 FOXA1 FUT6 FYB2 GBP6 GCSAM GJA10 GJB4
GLP1R GLT6D1 GLYATL1B GLYATL3 GMPR GMPR2 GNAT3 GPD1 GPR85 GREM1 GRHL1 HAVCR1 HLF HMGN3 HNF1A ICOS IFIH1 IGIP IHO1 IL27 INPP5E ISLR ITGA11 ITGA8 ITPRIPL1
KBTBD2 KCNA3 KCNJ10 KCNJ15 KHDC4 KIF4B KL KLHL1 KLHL13 KLRK1 KRT3 KRT86 KRTAP9-9 LHX5 LOC107986837 LOC128125816 LONRF3 LTF MAB21L3 MAEL MAP3K7CL MARCHF5 MEF2D MEIKIN MIP
MLST8 MRPS31 MS4A14 MTMR14 MYH1 NAALADL1 NDP NDST3 NIPAL4 NOG NPC1 NPIPA7 NR4A3 NT5C1A NT5C1B NUTM2F NYX OAZ3 OLIG3 OOSP3 OPRL1 OR2L5 OR56A1 OR9Q1 OSR2
OTC PAX3 PCNX4 PEAK3 PEBP1 PHOSPHO1 PHOX2A PHYHD1 PIK3C2G PLEKHO2 PNMA6F POU2AF1 POU3F2 PRDM13 PRG2 PRKD2 PRR19 PTGER2 PTGER4 PTPN18 PTPRC RALA RBFOX1 RDH8 RGMB
RGS18 RGS21 RPL9 RTN4RL1 SAV1 SCMH1 SERINC4 SERPINB3 SIGLEC5 SKOR1 SLC35G5 SLC41A1 SNRPG SORD SPACA5 SPACA9 SPDYE6 SRRT SSBP2 SSPN SSTR1 SSTR3 SSTR5 SYT11 TACR3
TAS2R19 TBC1D10C TBC1D26 TEX52 TGM1 THPO TMEM132B TMEM267 TMEM31 TMEM45B TNS4 TP63 TPPP TPSG1 TRAPPC8 TRIM77 TRMT11 TTLL8 TUBGCP6 UGT2B4 UMOD VAMP2 VCX3A VNN2 WASHC3
XCR1 ZBTB5 ZC3H11D ZFP2 ZNF141 ZNF571 ZNF575 ZNF98
